# CRCGN015_HEPG2_48H:O03

Organism: Homo sapiens
Source: Harmonizome dataset Carcinogenome Chemical Perturbation Carcinogenicity Signatures
Set type: small molecule perturbation
Association: gene-small molecule perturbation associations by differential expression of gene following small molecule perturbation
Measurement: gene expression by L1000 assay

UnTrt perturbation at 48 h in HEPG2 (Carcinogenome)

Increased expression (25):
- PPARG (peroxisome proliferator activated receptor gamma)
- SH3BP5 (SH3 domain binding protein 5)
- P4HTM (prolyl 4-hydroxylase, transmembrane)
- KDM5A (lysine demethylase 5A)
- GFOD1 (Gfo/Idh/MocA-like oxidoreductase domain containing 1)
- VGLL4 (vestigial like family member 4)
- AKT1 (AKT serine/threonine kinase 1)
- MYBL2 (MYB proto-oncogene like 2)
- CBR3 (carbonyl reductase 3)
- VAPB (VAMP associated protein B and C)
- TKTL1 (transketolase like 1)
- SLC22A4 (solute carrier family 22 member 4)
- TNIP1 (TNFAIP3 interacting protein 1)
- VCPKMT (valosin containing protein lysine methyltransferase)
- MAST2 (microtubule associated serine/threonine kinase 2)
- ZFYVE21 (zinc finger FYVE-type containing 21)
- FOS (Fos proto-oncogene, AP-1 transcription factor subunit)
- FPGS (folylpolyglutamate synthase)
- FLT3 (fms related receptor tyrosine kinase 3)
- XRCC6 (X-ray repair cross complementing 6)
- CRH (corticotropin releasing hormone)
- BAG1 (BAG cochaperone 1)
- RWDD2A (RWD domain containing 2A)
- LPL (lipoprotein lipase)
- RABL6 (RAB, member RAS oncogene family like 6)

Decreased expression (28):
PSMD10, ALDH1A1, RPA3, POLR2I, CDC20, HSPA8, SLC35F2, PECR, YTHDF1, GADD45A, ITGB3BP, ATG4A, FYN, CFHR3, SMYD3, DNM3, KIFAP3, FHIT, FEV, JAM3, TUBB4A, NUP42, WASHC3, LOC107986346, BAAT,
SH3TC1, METTL18, RBM41
